CPC019 MCF7 6H-BRD-K49010888-10.0
Homo sapiens, Enrichr library LINCS L1000 Chem Pert

Set type: genes differentially expressed after treatment with a drug or compound
Resource: https://clue.io/

Up-regulated or higher (141):
- IGSF3 (immunoglobulin superfamily member 3)
- CCL25 (C-C motif chemokine ligand 25)
- KDM4C (lysine demethylase 4C)
- KATNA1 (katanin catalytic subunit A1)
- KCNA2 (potassium voltage-gated channel subfamily A member 2)
- APMAP (adipocyte plasma membrane associated protein)
- GLRX (glutaredoxin)
- ATF4 (activating transcription factor 4)
- CD93 (CD93 molecule)
- PRKCI (protein kinase C iota)
- TCP11L1 (t-complex 11 like 1)
- GHRHR (growth hormone releasing hormone receptor)
- TGFB2 (transforming growth factor beta 2)
- CHMP4A (charged multivesicular body protein 4A)
- ARHGEF6 (Rac/Cdc42 guanine nucleotide exchange factor 6)
- CCL5 (C-C motif chemokine ligand 5)
- ARHGEF3 (Rho guanine nucleotide exchange factor 3)
- MSH6 (mutS homolog 6)
- IL1R2 (interleukin 1 receptor type 2)
- CRB1 (crumbs cell polarity complex component 1)
- CNOT8 (CCR4-NOT transcription complex subunit 8)
- ATXN10 (ataxin 10)
- G3BP2 (G3BP stress granule assembly factor 2)
- CDC14B (cell division cycle 14B)
- FZD1 (frizzled class receptor 1)
- CDH3 (cadherin 3)
- NR0B1 (nuclear receptor subfamily 0 group B member 1)
- PTK2B (protein tyrosine kinase 2 beta)
- TMEM230 (transmembrane protein 230)
- CEP76 (centrosomal protein 76)
- SLC27A3 (solute carrier family 27 member 3)
- NOTCH1 (notch receptor 1)
- BTF3P11 (basic transcription factor 3 pseudogene 11)
- DICER1 (dicer 1, ribonuclease III)
- PRKAG2 (protein kinase AMP-activated non-catalytic subunit gamma 2)
- ITGA4 (integrin subunit alpha 4)
- CAPRIN1 (cell cycle associated protein 1)
- RRN3 (RNA polymerase I transcription factor RRN3)
- PTPRC (protein tyrosine phosphatase receptor type C)
- IFI44L (interferon induced protein 44 like)
- DNAJC9 (DnaJ heat shock protein family (Hsp40) member C9)
- NAV2 (neuron navigator 2)
- ASCL1 (achaete-scute family bHLH transcription factor 1)
- CA14 (carbonic anhydrase 14)
- CCDC144A (coiled-coil domain containing 144A)
- CYLD (CYLD lysine 63 deubiquitinase)
- ABCA5 (ATP binding cassette subfamily A member 5)
- GCLC (glutamate-cysteine ligase catalytic subunit)
- DLX5 (distal-less homeobox 5)
- GYG2 (glycogenin 2)
- ARL4C (ARF like GTPase 4C)
- AMOT (angiomotin)
- IL22RA1 (interleukin 22 receptor subunit alpha 1)
- CNOT3 (CCR4-NOT transcription complex subunit 3)
- ITGBL1 (integrin subunit beta like 1)
- MISP (mitotic spindle positioning)
- HLA-DRA (major histocompatibility complex, class II, DR alpha)
- CBLL1 (Cbl proto-oncogene like 1)
- AGRN (agrin)
- FGF14 (fibroblast growth factor 14)
- ENPP1 (ectonucleotide pyrophosphatase/phosphodiesterase 1)
- CARMIL1 (capping protein regulator and myosin 1 linker 1)
- ADCYAP1 (adenylate cyclase activating polypeptide 1)
- ALDH3A2 (aldehyde dehydrogenase 3 family member A2)
- BTBD2 (BTB domain containing 2)
- IPO7 (importin 7)
- C2CD5 (C2 calcium dependent domain containing 5)
- YME1L1 (YME1 like 1 ATPase)
- BZW1 (basic leucine zipper and W2 domains 1)
- AKR1C3 (aldo-keto reductase family 1 member C3)
- HMBS (hydroxymethylbilane synthase)
- CLCA2 (chloride channel accessory 2)
- ANGPT2 (angiopoietin 2)
- ABR (ABR activator of RhoGEF and GTPase)
- GAPDH (glyceraldehyde-3-phosphate dehydrogenase)
- ACAA2 (acetyl-CoA acyltransferase 2)
- DPT (dermatopontin)
- HRH3 (histamine receptor H3)
- AKAP13 (A-kinase anchoring protein 13)
- C5 (complement C5)
- DKFZP434A062 (uncharacterized LOC26102)
- DBH (dopamine beta-hydroxylase)
- ABCF2 (ATP binding cassette subfamily F member 2)
- CDKL3 (cyclin dependent kinase like 3)
- IGFALS (insulin like growth factor binding protein acid labile subunit)
- ANKRD34C (ankyrin repeat domain 34C)
- PLPBP (pyridoxal phosphate binding protein)
- AURKA (aurora kinase A)
- GRK6 (G protein-coupled receptor kinase 6)
- APOE (apolipoprotein E)
- CRY2 (cryptochrome circadian regulator 2)
- COPZ2 (coat protein complex I subunit zeta 2)
- NR0B2 (nuclear receptor subfamily 0 group B member 2)
- DECR2 (2,4-dienoyl-CoA reductase 2)
- NAXD (NAD(P)HX dehydratase)
- NPHP4 (nephrocystin 4)
- KCNAB1 (potassium voltage-gated channel subfamily A regulatory beta subunit 1)
- ASRGL1 (asparaginase and isoaspartyl peptidase 1)
- CAPN10 (calpain 10)
- GPD2 (glycerol-3-phosphate dehydrogenase 2)
- CYSLTR2 (cysteinyl leukotriene receptor 2)
- KAZN (kazrin, periplakin interacting protein)
- ATP2B1 (ATPase plasma membrane Ca2+ transporting 1)
- IGHM (immunoglobulin heavy constant mu)
- BRD3OS (BRD3 opposite strand)
- RNF34 (ring finger protein 34)
- INVS (inversin)
- OLFML2B (olfactomedin like 2B)
- RBM6 (RNA binding motif protein 6)
- IGF2R (insulin like growth factor 2 receptor)
- TRIM13 (tripartite motif containing 13)
- TBC1D1 (TBC1 domain family member 1)
- ADCY9 (adenylate cyclase 9)
- ERLIN1 (ER lipid raft associated 1)
- ADAR (adenosine deaminase RNA specific)
- CPNE3 (copine 3)
- CALCRL (calcitonin receptor like receptor)
- COLGALT2 (collagen beta(1-O)galactosyltransferase 2)
- DMP1 (dentin matrix acidic phosphoprotein 1)
- CFH (complement factor H)
- ADH5 (alcohol dehydrogenase 5 (class III), chi polypeptide)
- APEH (acylaminoacyl-peptide hydrolase)
- IPO9 (importin 9)
- NR3C1 (nuclear receptor subfamily 3 group C member 1)
- SSBP2 (single stranded DNA binding protein 2)
- GYS1 (glycogen synthase 1)
- EHMT1 (euchromatic histone lysine methyltransferase 1)
- CTTN (cortactin)
- AKTIP (AKT interacting protein)
- RGS9 (regulator of G protein signaling 9)
- CDC20 (cell division cycle 20)
- CMAS (cytidine monophosphate N-acetylneuraminic acid synthetase)
- ADK (adenosine kinase)
- GADD45B (growth arrest and DNA damage inducible beta)
- ADSL (adenylosuccinate lyase)
- AOX1 (aldehyde oxidase 1)
- ATP2A3 (ATPase sarcoplasmic/endoplasmic reticulum Ca2+ transporting 3)
- FUBP1 (far upstream element binding protein 1)
- LAMB4 (laminin subunit beta 4)
- PLS1 (plastin 1)
- TANK (TRAF family member associated NFKB activator)

Down-regulated or lower (53):
- EED (embryonic ectoderm development)
- GSTK1 (glutathione S-transferase kappa 1)
- ASXL2 (ASXL transcriptional regulator 2)
- AP1M2 (adaptor related protein complex 1 subunit mu 2)
- ZIM2 (zinc finger imprinted 2)
- LINC01565 (long independently transcribed non-coding RNA 1565)
- EGFL6 (EGF like domain multiple 6)
- FKBP4 (FKBP prolyl isomerase 4)
- RAB11FIP2 (RAB11 family interacting protein 2)
- PTPN21 (protein tyrosine phosphatase non-receptor type 21)
- PAXBP1 (PAX3 and PAX7 binding protein 1)
- STAT3 (signal transducer and activator of transcription 3)
- ZNHIT6 (zinc finger HIT-type containing 6)
- BMP7 (bone morphogenetic protein 7)
- ATP2B2 (ATPase plasma membrane Ca2+ transporting 2)
- HLA-DMA (major histocompatibility complex, class II, DM alpha)
- BEX4 (brain expressed X-linked 4)
- BAHD1 (bromo adjacent homology domain containing 1)
- QTGAL (queuosine-tRNA galactosyltransferase)
- MACF1 (microtubule actin crosslinking factor 1)
- ZNHIT3 (zinc finger HIT-type containing 3)
- APC2 (APC regulator of Wnt signaling pathway 2)
- ZNF862 (zinc finger protein 862)
- LIPA (lipase A, lysosomal acid type)
- RREB1 (ras responsive element binding protein 1)
- ZNHIT2 (zinc finger HIT-type containing 2)
- LPGAT1 (lysophosphatidylglycerol acyltransferase 1)
- PIK3R3 (phosphoinositide-3-kinase regulatory subunit 3)
- VIPAS39 (VPS33B interacting protein, apical-basolateral polarity regulator, spe-39 homolog)
- ETHE1 (ETHE1 persulfide dioxygenase)
- EIF4E2 (eukaryotic translation initiation factor 4E family member 2)
- HSPA13 (heat shock protein family A (Hsp70) member 13)
- IPO13 (importin 13)
- CAPN6 (calpain 6)
- EPHA4 (EPH receptor A4)
- WASHC3 (WASH complex subunit 3)
- ZNF783 (zinc finger protein 783)
- BHMT2 (betaine--homocysteine S-methyltransferase 2)
- GPR153 (G protein-coupled receptor 153)
- CD8A (CD8 subunit alpha)
- CASP6 (caspase 6)
- GMFG (glia maturation factor gamma)
- CCN2 (cellular communication network factor 2)
- ARHGAP28 (Rho GTPase activating protein 28)
- ZNF79 (zinc finger protein 79)
- ARFIP1 (ARF interacting protein 1)
- DPP6 (dipeptidyl peptidase like 6)
- AMBN (ameloblastin)
- ZNF821 (zinc finger protein 821)
- SH3BP5 (SH3 domain binding protein 5)
- ZNF451 (zinc finger protein 451)
- CDT1 (chromatin licensing and DNA replication factor 1)
- CD86 (CD86 molecule)
